Organism: Homo sapiens
Source: Harmonizome dataset CM4AI KOLF21J CRISPRi Gene Perturbation Atlas
Set type: gene perturbation
Association: gene-gene perturbation associations by differential expression of gene A following perturbation of gene B
Measurement: gene expression by RNA-seq

Increased expression (204):
PPP1R14C, CALML6, AGR2, CX3CL1, OLIG3, BBS5, GPR26, ALOX15, PLGLB2, AADACL3, BCO1, MTNR1B, ZNF524, MIP, H3C4, FNDC8, MGP, TRH, CRYGC, SPINK14, PDE6C, NAPSA, CASP4, TUT1, SLC6A3,
PCDHB6, PON1, MGAM2, ROBO4, C3orf80, PERM1, ETV7, OVCH1, CORO6, DIO1, OC90, CX3CR1, ACVRL1, CPB1, CD69, RGPD3, C9orf152, GCKR, RSPO1, SIGLEC9, SSMEM1, C1orf141, PTH2, C2orf78, ZACN,
KLRC4, CAPN8, FGFBP2, LGSN, SOAT2, GATA3, GRAP, DNAAF1, RHCG, HBG2, MT4, CCDC9B, DERPC, FAM237B, GK3, MEIOSIN, LY6L, CIMIP2C, CELA2A, S100P, CCR9, HLX, FOXL1, RAET1E, FPR1,
FPR2, DMP1, IRF5, NXPE2, CLEC3A, PIK3CG, HPR, OR8D4, CD79A, MSX1, RUNX3, C1QL2, GJD2, OR9H1, SLC17A3, MAB21L2, PAGE4, SLC6A12, SPATA3, LRRIQ3, CYP1A1, NANOGNB, GCOM1, LCT, C18orf63,
GAGE10, FNDC9, LRCOL1, HS3ST6, GBA3, KRT12, RORC, PCDHGA3, NUPR1, SHISA8, WNT2, CASQ2, PCDHAC2, NKX6-3, GSC2, PFN4, GCGR, PSG3, SOSTDC1, B4GALNT2, TG, C8B, ZC3H11D, PLA1A, MZB1,
P2RX1, C6, WFDC8, MC5R, APOL4, KRTAP5-9, IL23R, SPACA1, KCNH3, ALDH8A1, GPR17, IL10RA, ADGRF5, SLC22A6, ANKRD30B, PATE2, ERP27, NXF3, CHRNB3, GGACT, CFAP300, CA7, AZIN2, CACNA2D4, PEX11B,
CUL5, ATXN7, RTKN2, SNAI3, SNX11, SH3BGR, RRP36, ING1, NMBR, TTC39A, MVK, THEMIS, AAAS, CCDC124, MINDY1, ALG2, BAIAP3, SCNN1D, CEP295NL, FBXO7, SLC25A44, UBE2J1, UNC13D, MMACHC, TMEM132D,
BTK, DUSP11, SMCO4, CYB5R2, IFT80, IREB2, PRMT8, ANKRD35, CPNE9, WDFY3, CITED2, DENND3, ID1, MT1G, RNF123, CLCC1, SKA2, GUF1, EIF5A2, FHIT, ARL5B, EQTN, INTS5, TBC1D8, TNFAIP1,
STK35, UBE2H, ZDHHC23, CYRIA

Decreased expression (93):
CRYGB, DISP2, CSPG4, TLDC2, ARRDC4, FCN3, TBX20, P2RY2, GRAPL, GJA4, LY6G5C, HYAL3, CHRNG, DNAH8, UCP3, RDH16, TPH1, CNTN2, MTTP, ATOH7, CCDC152, CIROZ, BCL2A1, POU4F1, SMIM38,
PCDHGA9, MYLK4, DOK2, LRRC43, XKR7, KCNN4, DYNAP, CDHR4, F2RL2, IL16, IL40, HNF1B, SSH1, CFAP52, UBE4B, DRC9, PRPSAP2, LRR1, WDTC1, H2AC16, LINC02798, STARD4, GCLC, GABRG1, CCDC90B,
CYP4Z1, PLA2G2A, SSRP1, PPP4R3B, METTL5, PROS1, KCNN2, TRIM69, MYRF, TEX11, SMG6, IFT70B, PYY, CCDC117, GOLGA6L10, FTCDNL1, ADGRB3, ZSCAN5A, PEX2, HYPK, POLR2J2, DDTL, FGF23, COL17A1, CRKL,
KCNH4, EDNRA, ERCC4, ZNF528, KCNH5, ANGPTL2, ZNF804A, BRD7, VHL, C13orf42, SEC23A, H4C4, PILRA, LRSAM1, N4BP2L1, HDAC6, MED20, HSPD1

Set: SFT2D3
SFT2 domain containing 3.  (NCBI Entrez Gene Database, 84826)
